Organism: Mus musculus
Source: Enrichr library RNAseq Automatic GEO Signatures Mouse
Set type: genes differentially expressed between conditions of a GEO RNA-seq study

Up-regulated or higher (250):
Cdk10, Rtraf-ps, Kirrel1, Atpsckmt, Uvssa, Srl, Irak3, Dynlt2a2, Trp53, Vmn1r90, Cobl, Zfhx2, Galnt10, Dand5, Mtss1, Mylk, Clstn2, Mast1, Pcdhga12, Glcci1, Olig2, Slc35d2, 1700109H08Rik, A930004D18Rik, Gm18609,
Mgat4a, Cklf, Klf2, Frmd5, Gm13167, Shcbp1l, Vmn2r62, Tnfsfm13, Kif7, Msrb2, Csmd1, Ttyh3, Pagr1a, Lats1, Trpc5, Gm12258, Crabp2, Adam23, Fblim1, Neurog1, Ahcyl, Ankrd45, Pira2-ps1, Zeb2, Nlrp5,
BC067074, Gm10224, Vmn1r47, Pigl, Ap5z1, Stx17, Gca, Spats1, Zfp512b, Mical1, Esrrb, Catspere2, H2bc23, Mthfsd, Onecut1, Sall2, Cct8l1, Fgf4, Hsd17b11, Decr1, Neto2, Rara, Gc, Glul, Dpp8,
Ypel1, Mapt, Zfp11, Sgsh, Ap4s1, Ahi1, Foxi3, Tdpoz1, Gm13130, Fzd5, Gipc1, Atxn7, Parp14, Ttc41, Fmn2, Lef1, Gm15807, Pcdhga9, Dnah5, Krtap4-27, Ppp1r10, Flywch1, Spata13, Ark2c, Arsg,
Kcnq2, Marveld1, Abat, Pml, Star, Abcb1a, Abitram, Fus, Mybl2, Mast2, Mymx, Ppp1r18, Zswim9, Prkdc, Ptpn4, Cpsf4l, Spry2, Tmem220, Rps13-ps2, G430049J08Rik, Gm14656, Cbx3-ps7, Sox1, Slc47a1, Setd1b,
Cmas, Etv4, Fgd1, Glis2, Eif4g3, Acap3, Pbxip1, Bicral, Nsun3, Pdzd4, Dus4l, Adgrd2-ps, Sox11, Bphl, Phc1, Eef1akmt1, Slc60a2b, Nme-ps1, Cited2, Adrb3, Srgap3, Cyb5rl, Zc3h4, Nphs1, Tuba1a,
Jam2, Liph, Pcdhga11, Klf3, Zfp839, Zfp14, D630039A03Rik, Gm11800, Rnf157, Sntb1, Cyria, Dlc1, Iqce, Zfhx3, Runx1t1, H2-M5, Rai1, Gm28581, Gid8, Keap1, F8, Tdpoz2, Zic2, Zbtb4, Spint1,
Fam222b, Cntln, Ttc17, Traf6, Arid1a, Slc25a40, Kdm5b, Tbx3, Slc43a1, Vmn1r219, Cd84, Gabrp, Gm28685, Map3k12, Satb1, Rgp1, Cyb5d2, Ubxn11, D1Pas1, Gclc, Cgnl1, Pcdhgb8, Tcte2, Pskh1, Rimbp3,
Gm9881, Slc25a10, Fzd7, Pofut1, Metap1d, Sult2a3, 2610318N02Rik, Ccdc82, Tmem260, Ston2, Efcab7, Gm10476, Gm20547, H2-M6-ps, Map7d3, Nlrp5-ps, Zfand4, Spata1, Ranbp2-ps1, Nfe2l3, Notum, Fsd1l, Mreg, Or51ab3, H6pd,
Prkar2b, Erf, Sema4b, Spopfm3, Gm16042, Catip, Pcdhgb7, Jrk, Ctdsp1, Acsbg2, Aff3, Zfp618, Dlgap3, Tmco4, Kirrel2, Galns, Pex11g, Or5w9-ps1, Tenm4, Als2, Mmp11, Cd209d, Zdhhc6, Dennd4b, Sox4

Down-regulated or lower (250):
1700019A02Rik, A2m, Abcb8, Adrm1b, Ahcy, Aip, Aldh16a1, Aldoa, Aldoc, Anxa2, Apoc1, Aprt, Arhgap19, Ass1, Atg12, Atp6v1f, Aurkc, Bend4, Bex1, Bglap3, Brwd3, Bsg, Btbd1, Btg1, Btnl7-ps,
C130074G19Rik, Cadm4, Calr4, Ccdc117, Ccdc43, Cetn3, Chtop, Ciao2a, Ckap2, Ckmt1, Cldn6, Cox7a2l, Crebrf, Cstb, Cth, Dazap2, Dazl, Ddx19b, Dnajc5g, Dsp, Dynlt1a, Dynlt1b, Eda2r, Efhc2, Ensa,
Epcam, Fam13a, Fdft1, Fem1b, Fetub, Fkbp9, Flvcr2, Fundc2, Fxyd6, Fzd3, Galk1, Gfer, Glipr2, Gm10273, Gm10275, Gm10288, Gm10780, Gm15500, Gm20679, GM28285, Gm6641, Gm7536, Gpat3, Gpc3, Gpt2,
Gpx2, Gpx6, Grb10, Gstm3, Gstp1, Gstp2, H2-DMb1, H2ac19, H2bc18, H3c13, H3c15, H3c2, H3c4, H3c7, H4c1, H4c14, H4c18, Hax1, Hmgcr, Hmgcs1, Hormad2, Hsf5, Hspa4l, Ifi213, Impdh2,
Insig1, Itga3, Khdc3, Kif2c, Klhl13, Klhl24, Krt18, Ldha, Lgalsl, Lhfpl2, Lmo7, Luzp4, Map3k8, Mapk6, Marchf5, Meioc, Mix23, Mob1a, Mogat2, Morf4l2, Mpc1, Mrps28, Msl3, Mthfd2, Mvd,
Ndrg1, Ndufa13, Ndufa2, Ndufa6, Nelfb, Niban1, Npm3, Nup205, Nupr1, Nusap1, Oat, Obox6, Ocln, Olfml1, Ott, Otub1, P4ha1, Palm3, Pank4, Pck2, Pdcl, Pgk1, Phgdh, Pla1a, Plekha2,
Pnma5, Pnma6e, Podxl, Prelid2, Mbp, Prps1, Prrc1, Prss12, Psat1, Psph, Ptges, Ptp4a1, Pttg1, Rab11fip1, Rab11fip4, Rab11fip5, Rab26, Rabac1, Rassf7, Rbx1, Rdh11, Rdm1, Rnpc3, Rpl11, Rpl12,
Rpl19-ps11, Rpl22, Rpl22l1, Rpl23, Rpl23a, Rpl27a, Rpl3, Rpl31-ps8, Rpl35, Rpl36a-ps2, Rpl36a, Rpl39, Rpl41, Rpl6, Rpl7, Rpl9, Rplp0, Rplp1, Rps2, Rps27, Rps29, Rps3, Rps3a1, Sarm1, Sars1,
Scd1, Sdhd, Serpinh1, Shmt2, Ska2, Slc15a2, Slc1a1, Slc20a1, Slc25a30, Slc25a4, Slc7a8, Smg5, Snapin, Snx4, Sohlh2, Sowahb, Sp1, Spag7, Stard4, Stx3, Sult6b1, Tagln2, Tceal9, Tcf24, Tfpi,
Thyn1, Tmem170, Tmem81, Tpi1, Tpt1-ps3, Ubap1l, Ube2b, Ube2t, Uevld, Uqcc2, Uqcr10, Uqcrc1, Usp26, Vbp1, Vldlr, Wfdc2, Wwtr1, Xlr3a, Xlr3c, Xlr5a, Xlr5b, Xlr5c, Zfas1, Zfp759, Zfp773

Gene list: Widespread Pausing Elongation Enhancers GSE85191 1
Study: GSE85191
